# CPC013 MCF7 6H-floxuridine-10.0

Organism: Homo sapiens
Source: Enrichr library LINCS L1000 Chem Pert
Set type: genes differentially expressed after treatment with a drug or compound
Resource: https://clue.io/

Up-regulated or higher (19):
CLCNKB, NRP2, STXBP1, NR2E3, ALG12, DNMT1, ESR1, GUF1, ARL4A, AMDHD2, AASS, ENC1, PTK2B, KLRC3, BRD3OS, TBC1D1, SLC25A46, PVR, UTP25

Down-regulated or lower (43):
APAF1, H2BC5, CDK10, GRK3, TFDP1, CD47, ZNHIT6, OXCT1, DOCK6, GPATCH3, RPN1, ITGB5, BTN3A1, ANKRD36BP2, MYL9, MELK, EHMT1, CNIH1, NFKBIE, HROB, ECEL1, ZNF783, GTSE1, ZNHIT2, LSR,
ZNF79, CALD1, CES3, ZSCAN12, CNTLN, ASB1, ATP5MJ, BAD, ANKRD27, ARHGDIB, JTB, DAXX, PRUNE1, CD86, HGF, ADRB2, ANK2, EGFR
